Organism: Homo sapiens
Source: Harmonizome dataset NIBR DRUG-seq U2OS MoA Box Gene Expression Profiles
Set type: drug perturbation
Association: gene-drug perturbation associations by differential expression of gene following drug perturbation
Measurement: gene expression by RNA-seq

Increased expression (10):
- RPLP1 (ribosomal protein lateral stalk subunit P1)
- RPS27 (ribosomal protein S27)
- RPL37 (ribosomal protein L37)
- RPL35A (ribosomal protein L35a)
- BOP1 (BOP1 ribosomal biogenesis factor)
- RPS21 (ribosomal protein S21)
- RPL35 (ribosomal protein L35)
- RPS14 (ribosomal protein S14)
- HMGA1 (high mobility group AT-hook 1)
- APEH (acylaminoacyl-peptide hydrolase)

Decreased expression (1):
- MAGED1 (MAGE family member D1)

Gene list: BA-31-AB30_1uM
Dose=1uM, Avosentan, Endothelin ETA Receptor Antagonists targeting EDNRA (Novartis, 9912992)
Link: https://pubchem.ncbi.nlm.nih.gov/compound/9912992
